Organism: Mus musculus
Source: Enrichr library RNAseq Automatic GEO Signatures Mouse
Set type: genes differentially expressed between conditions of a GEO RNA-seq study

Up-regulated or higher (250):
1110002E22Rik 4930453N24Rik 5730455P16Rik Abca9 Abcb7 Abcc9 Acacb Acsl1 Actn3 Acyp2 Adhfe1 Aff1 Agl AI314180 Ak1 Aldh2 Aldh6a1 Aldoa Amotl1 Ank1 Ankrd23 Ankrd9 Art3 Asrgl1 Atp1b2
Atp2a1 Atp5mk Atp8a1 Atxn1 Bicd1 Bnip3 Cacna1s Cacna2d1 Cacnb1 Camk2a Camk2g Cap2 Capn3 Casq1 Ccdc43 Ccdc88c Ccdc91 Ccng1 Cd24a Cdc14a Cdh13 Cdnf Cep85l Ces1d Cfh
Chchd10 Cib2 Ckm Clec2d Cmya5 Cop1 Coq10a Cox6c Cpe Cped1 Crat Creb5 Csde1 Ctsc Cul5 Cyp27a1 Dbp Dcaf6 Dcn Dcun1d2 Des Dmd Dnajb5 Dnajc15 Eepd1
Ehbp1l1 Eif1ax Eno3 Exoc6 Fbln2 Fmod Fry Fsd2 Fundc2 Fxr1 Fyco1 Glul Cycs Gm14391 Gm21769 Gm42669 Gm7336 Gmpr Gpd1 Gphn Gpt2 Gsdme Gsn Gstm1 Gstm2
Gyg1 Homer1 Hrc Irs1 Jam2 Jph1 Jph2 Kansl1l Kcnab1 Kdm7a Klf9 Klhl31 Lama2 Ldb3 Limch1 Lpin1 Lrrc20 Lrrc39 Ltbp4 Macrod1 Maf Man2a2 Map3k20 Mbnl1 Mef2c
Mlf1 Mllt3 Mmut Mrpl42 Msi2 mt-Co1 mt-Co3 mt-Nd3 Mtrnr2l7 Mup9 Mybpc2 Myh4 Myh8 Myl1 Mylk4 Myom1 Myom2 Mypn Nampt Narf Ndrg2 Ndufa12 Ndufa12-ps Ndufb4c Neb
Nek7 Nexn Nfib Nr1d2 Nudt4 Obscn Ogn Osbpl6 Park7 Pde4d Pde4dip Pdlim7 Pdp1 Pdzrn3 Pfkm Pgam2 Pgm2 Phka1 Phkb Phkg1 Phtf2 Pitpnc1 Pkia Pkm Pak1
Plin4 Plxdc2 Ppm1l Ppp1r1a Ppp1r3a Ppp1r3c Ppp3ca Prkaa2 Prkab2 Prkca Prkcq Psme4 Pvalb Pygm Rbl2 Reep1 Rhoq Rilpl1 Rnase4 Rora Rpl10-ps3 Rragd Rtn2 Rtn4 Ryr1
Scn1b Scn4a Scrn3 Selenow Sema3c Serpinf1 Serping1 Setd7 Sgcb Sh3bgr Slc25a4 Smim10l1 Smoc2 Smpdl3a Sms Sod2 Sorbs2 Speg Sptb Srl Steap4 Sucla2 Synm Synpo2 Tcea3
Tef Tle5 Tmem38a Tmod1 Tmod4 Tmtc1 Tnnc2 Tnni2 Tnnt3 Tnxb Tpm1 Trip10 Ttn Tuba4a Tuba8 Txlnb Ube2d1 Uqcrb Usp13 Wfdc1 Xirp2 Ybx3 Zbtb20 Zfp106 Zfyve9

Down-regulated or lower (250):
Abcb1b, Actg1, Actn4, Adam19, Adgrg1, Adgrl2, Afap1, Afap1l2, Alpl, Anapc2, Ankrd13a, Anp32b, Anxa2, Anxa4, Anxa5, Arf2, Arhgap23, Arhgap31, Arhgdia, Arhgef5, Arhgef6, Arid3a, Atp11a, Atp1a1, Atp6v0d1,
Atxn10, Bahd1, Bbx, Bcar1, Bclaf3, Brd3, Ca2, Ca4, Cald1, Calr, Cd164, Cd63, Cd9, Cdc42bpb, Cdh1, Cdh5, Cdkn1c, Cds1, Clic4, Clip2, Cmtm4, Cnn3, Csnk1d, Ctdspl, Ctnna1,
Ctnnd1, Ctr9, Cts6, Ctsa, Ctsj, Ctsq, Cttn, Cul4b, Cul7, Cyb5r3, Daam1, Dbnl, Ddr1, Dlg5, Dlk1, Dsg2, Dsp, Dynll2, Ehd1, Eif1a, Elovl1, Epas1, Eps8l2, Erlin2, Ero1a,
Esam, Ets2, Exoc3l4, F11r, Faf2, Fbxl19, Fbxo21, Fkbp1a, Folr1, Fscn1, Gab1, Ganab, Gata2, Gjb2, Gm10182, Gm11410, Gm13340, Gm13341, Gnai3, Gnb1, Gng12, Golm1, Hic2, Hmgn1, Hmgn2,
Hsd17b11, Hsp90aa1, Igf2, Inf2, Itga3, Itga5, Jade1, Jade3, Jpt2, Jup, Kank1, Kazn, Kdm1b, Khnyn, Klhl13, Krt18, Krt19, Krt7, Krt8, Lama5, Lamb1, Las1l, Lasp1, Lepr, Lgals3,
Lgals9, Lima1, Limk2, Llgl2, Lrp10, Luzp1, Maged1, Maged2, Maoa, Map4k4, Mbnl3, Mest, Mfge8, Micall1, Mmp15, Morc4, Mtmr4, Mvp, Myh10, Myo1b, Myo1c, N4bp2, Naga, Natd1, Ndrg1,
Nectin2, Niban2, Nid2, Numb, Oaf, Pakap, Palm, Parp4, Pcbp1, Pde10a, Pdia3, Pdia6, Pdlim1, Pea15a, Peg10, Peg3, Pgam1, Pgrmc1, Phf13, Pip4k2c, Pkp2, Plagl1, Plat, Plekha6, Plekhh1,
Plekhm1, Plet1, Plxnb1, Podxl, Poldip3, Prdx4, Prkci, Prkcsh, Pttg1ip, Rad21, Rap2c, Rbbp7, Rbms1, Rbms2, Rflnb, Ripor1, Rnd2, Rnf4, Rnf44, Rpl3, Rybp, S100pbp, Sdc1, Sec61a1, Septin4,
Septin5, Septin8, Septin9, Sfmbt2, Sin3b, Slc13a4, Slc26a2, Slc2a1, Slc30a1, Slc38a6, Slc39a14, Slc3a2, Slc45a4, Slc4a2, Slc6a2, Slc7a1, Slc7a5, Snx9, Spint2, Src, Stmn1, Tagln2, Tbrg1, Tdrp, Tead3,
Tgm2, Tinagl1, Tjp2, Tmem150a, Tnrc18, Tpcn1, Trim25, Trim41, Tuba1a, Tuba1b, Ube2h, Ube2o, Ube2z, Unc119b, Unc5b, Vat1, Wdr1, Wwc2, Zbtb10, Zfand2a, Zfp36l3, Zfp568, Zfp655, Zim1, Zwint

Gene set: Mapping Allelome Tissue-Specific Allelic GSE75957 19
Study: GSE75957
